Organism: Mus musculus
Source: Enrichr library Gene Perturbations from GEO
Set type: genes differentially expressed after knockdown, knockout, mutation or overexpression of the named gene
Resource: http://www.ncbi.nlm.nih.gov/geo/

Up-regulated or higher (354):
1810055G02Rik, 2010003K11Rik, Abca1, Abcc3, Abcd1, Abcd2, Abhd1, Abl1, Ablim1, Acacb, Acad10, Acad9, Ackr3, Aco1, Acot1, Acot9, Acox2, Acp2, Actg1, Actr6, Adam11, Adss1, AIM1, Ajuba, Akr1b7,
Akr1d1, Aldh1a1, Aldh1a7, Aldh1b1, Amy2a4, Ank, Ankrd46, Antxr2, Anxa5, Apoa4, Apol9b, Apool, Aprt, Aqp8, Aqp9, Arl1, Arpp19, Arsg, Asns, Atf5, Atl2, AW112010, Bcap29, Bhmt2, Bkgd,
C1qa, C1qbp, C1qc, C78228, Ca2, Ca3, Cpb1, Cbx6, Ccl9, Cd1d1, Cd53, Cd5l, Cela3b, Ces1g, Ces2a, Ces2c, Cetn3, Cfh, Ciapin1, Cibar1, Cidec, Cldn2, Cldn7, Clec4f, Clic1,
Clint1, Clps, Col4a2, Cox20, Cpt1a, Crcp, Cryz, Csrp3, Cstf2t, Ctbs, Cth, Cts7, Ctsl, Ctss, Cyp17a1, Cyp2b10, Cyp2b9, Cyp2c37, Cyp2c39, Cyp2c50, Cyp2c54, Cyp2c55, Cyp3a13, Cyp3a41b, Cyp7a1,
Cyp8b1, Cypt1, Dbndd1, Dclre1a, Ddc, Defa15, Dennd2b, Derl1, Dhrs7, Dmd, Dnase2a, Dok4, Dpp4, Dram2, Ear12, Efna1, Eif4e3, Elovl2, Elovl5, Elovl6, Enpp5, Entpd5, Ermp1, F13b, F2r,
Fabp4, Fabp5, Fam114a1, Fam89a, Fbxo21, Fgl1, Fitm1, Flvcr2, Fmo3, Fpgs, Frmd4b, G0s2, G3bp2, G6pc1, Gal3st1, Galns, Galnt6, Gamt, Gatm, Ggcx, Gm14419, GM3601, Gm8615, Golt1a, Got1,
Gpcpd1, Gpr155, Gpt2, Gpx7, Gsta1, Gstm2, Gstm3, Gstt3, Gzma, H1f2, H2-Aa, H4c8, Hexb, Hmgn2-ps1, Hnmt, Hnrnpr, Hoxa1, Hsp90b1, Hycc1, Icam1, Idh3a, Ifi27l2b, Ifi44, Ifi47, Ifih1,
Ifit1, Ift70b, Igfbp1, Igsf9, Inhbe, Ino80c, Insig2, Irgm1, Irgm2, Ivns1abp, Kdm2b, Klhl5, Krcc1, Krtap9-22, L3hypdh, Lactb, Lad1, Lcn2, Lgals1, Lgals3, Lgals3bp, Lgals8, Lhpp, Lipt2, LOC100504952,
Lrpprc, Ly6d, Lyve1, Lyz1, Lyz2, Mat1a, Mat2a, Mgmt, Mogat2, Mpeg1, Mpzl2, Mt1, Mt2, Mup5, Mycbp2, Nmi, Myo5b, Naa20, Nagk, Neat1, Nrbf2, Nrep, Nrg4, Nudcd2, Nudt4,
Nutf2, Oas1a, Oat, Olig1, Omd, Orm2, Orm3, Pacrg, Palmd, Papss2, Parp12, Parp9, Pctp, Pdk1, Pdk2, Pebp1, Pgap2, Phkb, Pigp, Pklr, Pla2g15, Plac8, Plek2, Plin3, Plod1,
Plpp3, Pltp, Pnlip, Pnpo, Postn, Pparg, Ppif, Prnp, Prox1, Psmd8, Psmg2, Ptprr, Pygl, Qprt, Raet1a, Rarb, Rbp1, Rcn2, Rdh16, Rhbdd1, Rhbg, Rmnd1, Rnf145, Rtn4, S100a10,
S100a11, Saa1, Saa2, Sds, Sbk1, Cd36, Scd1, Scpep1, Sdc1, Sec16b, Serpina3n, Serpinb9, Sgk1, Shisa5, Slc13a3, Slc15a4, Slc16a7, Slc22a29, Slc22a3, Slc23a1, Slc25a45, Slc2a2, Slc38a4, Slc44a4, Slc47a1,
Slc7a12, Slc7a2, Slco1a4, Smim8, Smpdl3a, Snx10, Snx2, Sparc, Spns2, Srsf3, Stx7, Sugct, Sulf2, Sult1d1, Sult1e1, Sult5a1, Suox, Taf9-ps, Tbrg1, Tceal8, Tenm3, Tgfbr2, Tgtp1, Thrsp, Timd2,
Timm17a, Tkfc, Tmem140, Tmem176a, Tmem176b, Tmem184c, Tmem185b, Tmem230, Tmem70, Tmem87a, Tmprss2, Tmx2, Tnfsf13, Tomm5, Treh, Trim30d, Try5, Ttc33, Tubb2a, Ubd, Ube2v2, Unc13b, Upp2, Usp18, Vnn1,
Vsig4, Wfs1, Zfp1003, Zup1

Down-regulated or lower (246):
1700018F24Rik Loricrin Abcb11 Abcg8 Abhd11os Acta1 Adh4 Adi1 Adprm Agt Ak4 Alcam Amd1 Aox3 Ap1m2 Apoh Apom Arfgap3 Arl3 Asic5 Atad2b Atosb Atp11b Atp2a1 Avpr1a
Bdkrb1 Brd2 C9 Ca14 Cacng2 Capn12 Cbs Ccdc117 Ccl27al Ccn2 Cdk8 Cenatac Ces1f Chchd7 Chka Chp1 Cish Cldn5 Clec2h Clk3 Clk4 Clmb Cltb Cmklr1 Cnot3
Cryl1 Cyp2c70 Cyp2j9 Cyp39a1 Cyp4f14 Cyp7b1 Dnajb1 Dnajc12 Dnajc21 Dnmt1 Dsp Dusp1 Dusp6 E4f1 Efhd2 Egr1 Eif4a3 Eif5 Elovl3 Errfi1 Etfbkmt Fam151a Fgd6 Fgfrl1 Fkbp5
Fos Foxa1 Foxq1 Fxn Gadd45g Gclc Gclm Gimap6 Gm3579 Gml2 Gramd2b Gsta4 Gstp1 Gtf2h3 Gtse1 Guk1 Hamp Hc Herpud1 Hes6 Hexim1 Hhex Hnf4a Hnrnpl Hpn
Hsd11b1 Hsd3b2 Hsd3b5 Ier2 Ifna2 Ifrd1 Il1r1 Impact Ing2 Inhbc Irf6 Itpr3 Jun Kctd10 Klf2 Klhl22 Klkb1 Krt20 Krt4 Lbr Lemd2 Lmo4 LOC100504949 Lrrfip2 Lysmd3
Maff Mafg Map2k6 Gck Mapk13 Mbd3 Mfhas1 Mob1b Moxd1 Mpp4 Muc17 Muc5ac Mug3-ps Nanos1 Nat8f1 Nfkbia Ngef Nmnat1 Nr0b2 Nrap Nrbp2 Nrip1 Osgin1 Palld Pbld2
Pdk3 Per1 Pfkfb3 Pik3ap1 Pik3r2 Pim2 Pla1a Pla2g6 Plekhb1 Plekhf1 Plk3 Pllp Polr2i Ppp1r3c Pprc1 Prom1 Prxl2b Psip1 Ptms Ptp4a1 Pttg1 Rab3ip Rbm38 Rcbtb1 Rdh9
Reg3g Rfxap Rhod Rnase4 Rnf19b S100pbp Saa3 Saa4 Sash1 Sertad2 Setd4 Sgf29 Sgk2 Siral2 Sirt1 Skic2 Slc17a2 Slc22a30 Slc25a30 Slc25a33 Slc3a1 Slc40a1 Slc41a2 Slco1a1 Smc5
Snrnp70 Snx17 Socs2 Spag7 Spint1 Spr Sqle Stard4 Stub1 Sucnr1 Sult2b1 Susd4 Tdp2 Tesk2 Tm4sf4 Tmem141 Tnfrsf10b Tnnc2 Trafd1 Trappc10 Trim31 Trp53inp1 Tsc22d3 Tsks Tsku
Tstd1 Tuba1b Tuba3a Ubap1 Ube2j2 Ubr4 Ugt2b38 Upp1 Urod Usb1 Usp12 Vcp Vegfb Vmp1 Wdfy2 Wdtc1 Zbp1 Zfp445 Zfp639 Zfp688 Zpr1

Gene list: Por KO mouse GSE4262 sample 790
Study: GSE4262
